Organism: Homo sapiens
Source: Enrichr library RNAseq Automatic GEO Signatures Human
Set type: genes differentially expressed between conditions of a GEO RNA-seq study

Up-regulated or higher (250):
AARS1, AARS2, ACSL1, ACTG1, ADAM10, ADAR, AFF1, AGO1, AHNAK, AIFM1, AKIRIN1, AKNA, ALDH1L2, ALDH2, AMIGO2, ANXA1, APOL6, ASNS, ASXL2, ATF5, ATL3, ATXN2L, ATXN7L3B, BLVRA, BTG1,
CAPZA2, CBS, CCND2, CCNI, CCNL2, CCNY, CCPG1, CD164, CD24, CD33, CD46, CDC50A, CDK16, CHML, CNOT7, COA6, COL15A1, COX7A2L, CREB3L2, CREG1, CRKL, CSDE1, CSK, CTH, DAP,
DCTN4, DDI2, DMXL2, DOCK8, DPY19L1, DUT, EDEM1, EIF4G2, EPB41, EPRS1, ERLIN1, ERLIN2, ERP29, ESYT1, FAM107B, FLNB, FN1, FNDC3A, GARS1, GCAT, GFPT1, GGA2, GLB1, GNAI2, GNAI3,
GNPTAB, GOLGA3, GOLGA4, GTF2H3, HDAC2, HECTD1, HECW2, HMG20B, HNRNPC, HNRNPH1, HPGD, HSP90AB1, HSPA5, ICAM1, IDH1, IFNAR1, IGF1, IGF2BP3, IGF2R, IL10RA, IL1R1, IPO7, IQGAP3, ITGB1, KIAA0513,
KIAA2013, KMT2C, KTN1, LAPTM4A, LONP1, LRRC8A, MAN2A2, MAP1B, MAPK1, MARCHF8, MARS1, MBNL1, MBTPS1, MCM6, MEAF6, MINDY3, MLXIP, MLXIPL, MPZL3, MT-CO3, MT-CYB, MT-ND2, MT-ND4, MTHFD2, MYO18A,
MYO1C, NDC1, NEDD4, NIBAN1, NLK, NMI, NMU, NOSTRIN, NUCKS1, OGT, OPN3, OSBPL9, P4HB, PABPN1, PATL1, PCYOX1, PDE4DIP, PDS5A, PDZD8, PHF6, PHGDH, PHKB, PILRB, PIM1, PIM2,
PIP4K2B, PLAU, PLXNA1, POLR1E, PPIA, PPIG, PPP1R18, PPP2R5C, PPP3R1, PRPF40A, PSAP, PSPC1, PTEN, RAB10, RAB11FIP1, RAD17, RAPGEF2, RC3H2, RCC2, RHAG, RIF1, RNF10, RNF130, RNF187, RNF213,
RNF6, RPL27, SARS1, SCD, SCN9A, SCP2, SEC63, SEL1L, SEL1L3, SEPTIN2, SERINC1, SERPINF1, SHMT2, SKI, SLC29A1, SLC30A9, SLC35A4, SLC35E2B, SLC6A9, SMAP2, SMIM15, SMS, SNAP23, SNAP29, SOS1,
SPG11, SPN, SRRM2, STAG3L5P, STAU1, STT3B, STX16, STXBP5, SUCLG2, SYNCRIP, SYTL1, TAF7, TAL1, TARS1, TBC1D5, TBL1X, TCEA1, TFR2, TGFBR1, TGM2, TGOLN2, TIA1, TIMM17A, TMEM123, TMEM209,
TMEM273, TMPO, TMSB4X, TNIP1, TNRC6A, TRIM44, TRPM7, TXNDC5, TXNIP, U2SURP, UBXN6, UFM1, USP8, VHL, VSIR, WARS1, WASH5P, WDFY1, WDR26, WDR41, XBP1, XK, XPO7, YARS1, ZFAND3

Down-regulated or lower (250):
AATF, ABCB8, ABHD16A, ACAT2, ADAM9, AGK, AGO2, ALDOC, ANGPT1, ANKRD13B, ARF4, ARHGAP6, ARL4A, ARPP19, ATAD3A, ATP5MF, BLMH, BMP2K, BRK1, BSN, C1QBP, CAD, CALB1, CAV2, CBX1,
CCDC6, CCNG1, CDK6, CDKN1A, CKB, CMBL, CNN2, COTL1, CPNE3, CS, DDIT4, DECR1, DHCR24, DHCR7, DNAJC5, DNAJC6, DNMT3B, E2F3, ECM1, ECSIT, EFTUD2, EGR1, ELP5, EMP3, ENOPH1,
EPHB6, ERAL1, FADS1, FADS2, FADS3, FARSA, FASN, FLNA, FSCN1, GAB3, GADD45A, GDE1, GDF15, GDI2, GUK1, H1-2, H2AC11, H2BC11, H2BC12, H2BC21, H4C9, HACD3, HAUS1, HBA1, HBA2,
HBE1, HBG1, HBG2, HBS1L, HBZ, HDAC7, HDGF, HEMGN, HIC2, HMGN1, HNRNPAB, HNRNPF, HOXB2, HRC, HSD17B10, HSP90AA1, HSPA8, HSPH1, ID1, IGFBP4, ILF2, INSIG1, ISYNA1, IVNS1ABP, JUND,
KCTD20, KIAA1143, KIFAP3, KLF1, KRAS, KRT10, LAMTOR4, LAPTM5, LARS1, LARS2, LDHA, LRRC58, LYN, MAN1A1, MAP1A, MAP7D1, MARCKSL1, MCAM, MCCC2, MCL1, MCM4, MCM7, MED8, MIEF1, MLLT11,
MOB1A, MORF4L2, MRTO4, MSN, MTFR1, MYBBP1A, MYEOV, NAA50, NABP2, NAPG, NCBP2, NDRG2, NDUFA7, NDUFB5, NDUFB8, NDUFB9, NDUFS4, NECAP1, NEFH, NFS1, NHSL3, NOC2L, NPLOC4, NRAS, NT5DC2,
NUP93, OAT, PFKM, PFKP, PFN1, PIR, PITHD1, PKMYT1, PLPPR2, PPFIA1, PPFIA3, PPIF, PPM1E, PPP2CA, PPP5C, PRG2, PRKAA1, PRMT5, PRPS1, PSMA2, PSMB2, PTGES3, PTPN11, PXN, QPRT,
RAB31, RAB8B, RAI14, RCC1, RPL15, RPL7L1, RRM2, RRP12, RTN2, SCARB1, SECISBP2L, SELENOI, SEPTIN5, SH2B3, SH3BGRL3, SIGLEC10, SLAIN2, SLC17A7, SLC20A1, SLC25A29, SLC38A2, SLC38A5, SLC5A6, SLC6A6, SLC7A11,
SLCO2B1, SNRNP200, SNU13, SNX9, SOSTDC1, SP6, SRM, SSR1, ST6GAL1, STMN3, SYP, TAGLN2, TALDO1, TBL1XR1, TEX2, TGFB1, TIMP1, TMBIM6, TMEM145, TMEM158, TNPO1, TNXB, TOMM40, TP73, TRIB2,
TRIB3, TRIM28, TRUB2, TTLL3, TUBA1B, TUBB2A, TUBB3, TUBB4B, TUBG1, U2AF2, UBA1, UBXN1, UCK2, UQCRC2, VGF, WBP11, WDR77, YBX1, YRDC, YTHDF3, ZMAT2, ZNF385A, ZNF622, ZNF664, ZYX

Set: Stau2 Knockdown Bccml K562 GSE135012 1
Study: GSE135012
